Gene list: LJP008 PC3 24H-I-BET151-0.37
Species: Homo sapiens
Database: Enrichr library LINCS L1000 Chem Pert
Set type: genes differentially expressed after treatment with a drug or compound
Resource: https://clue.io/

Up-regulated or higher (84):
- DUSP6 (dual specificity phosphatase 6)
- GREM1 (gremlin 1, DAN family BMP antagonist)
- CLIC3 (CLIC family member 3)
- TSPAN3 (tetraspanin 3)
- MACF1 (microtubule actin crosslinking factor 1)
- CREG1 (cellular repressor of E1A stimulated genes 1)
- RTN3 (reticulon 3)
- CDH17 (cadherin 17)
- SKAP2 (src kinase associated phosphoprotein 2)
- ASMTL (acetylserotonin O-methyltransferase like)
- PEG3 (paternally expressed 3)
- SST (somatostatin)
- BTG1 (BTG anti-proliferation factor 1)
- TOX3 (TOX high mobility group box family member 3)
- NBPF10 (NBPF member 10)
- VNN1 (vanin 1)
- DAPK1 (death associated protein kinase 1)
- NR4A3 (nuclear receptor subfamily 4 group A member 3)
- GRN (granulin precursor)
- CLGN (calmegin)
- ST6GALNAC5 (ST6 N-acetylgalactosaminide alpha-2,6-sialyltransferase 5)
- PLK2 (polo like kinase 2)
- MMP1 (matrix metallopeptidase 1)
- H2AC6 (H2A clustered histone 6)
- PCDH9 (protocadherin 9)
- FTH1 (ferritin heavy chain 1)
- CDK5RAP3 (CDK5 regulatory subunit associated protein 3)
- GAS6 (growth arrest specific 6)
- GJA1 (gap junction protein alpha 1)
- APBB2 (amyloid beta precursor protein binding family B member 2)
- DUSP5 (dual specificity phosphatase 5)
- CA2 (carbonic anhydrase 2)
- CIRBP (cold inducible RNA binding protein)
- THBS1 (thrombospondin 1)
- PBX3 (PBX homeobox 3)
- TOB2 (transducer of ERBB2, 2)
- EFNB2 (ephrin B2)
- TM7SF2 (transmembrane 7 superfamily member 2)
- CITED2 (Cbp/p300 interacting transactivator with ED-rich tail 2)
- CCDC85B (coiled-coil domain containing 85B)
- TMEM47 (transmembrane protein 47)
- ATF3 (activating transcription factor 3)
- DNAJC6 (DnaJ heat shock protein family (Hsp40) member C6)
- STOM (stomatin)
- GSTM3 (glutathione S-transferase mu 3)
- PNKP (polynucleotide kinase 3'-phosphatase)
- CDKN1A (cyclin dependent kinase inhibitor 1A)
- RGS2 (regulator of G protein signaling 2)
- ZNF331 (zinc finger protein 331)
- TFF1 (trefoil factor 1)
- H2BC12L (H2B clustered histone 12 like)
- DLX2 (distal-less homeobox 2)
- CPS1 (carbamoyl-phosphate synthase 1)
- NR4A2 (nuclear receptor subfamily 4 group A member 2)
- NR3C1 (nuclear receptor subfamily 3 group C member 1)
- CYFIP2 (cytoplasmic FMR1 interacting protein 2)
- PRKAR2B (protein kinase cAMP-dependent type II regulatory subunit beta)
- SLC25A14 (solute carrier family 25 member 14)
- TPD52L1 (TPD52 like 1)
- H2BC12 (H2B clustered histone 12)
- CAV1 (caveolin 1)
- IFI6 (interferon alpha inducible protein 6)
- SEPTIN10 (septin 10)
- H2BC7 (H2B clustered histone 7)
- LRCH4 (leucine rich repeats and calponin homology domain containing 4)
- H2BC5 (H2B clustered histone 5)
- FOSB (FosB proto-oncogene, AP-1 transcription factor subunit)
- CCDC92 (coiled-coil domain containing 92)
- H2BC6 (H2B clustered histone 6)
- PLCB3 (phospholipase C beta 3)
- RECK (reversion inducing cysteine rich protein with kazal motifs)
- SF1 (splicing factor 1)
- ETV5 (ETS variant transcription factor 5)
- H2BC21 (H2B clustered histone 21)
- H1-2 (H1.2 linker histone, cluster member)
- DMXL2 (Dmx like 2)
- H3C10 (H3 clustered histone 10)
- KIF2C (kinesin family member 2C)
- H2BC4 (H2B clustered histone 4)
- STXBP1 (syntaxin binding protein 1)
- H2BC9 (H2B clustered histone 9)
- SIK1 (salt inducible kinase 1)
- MAN2B1 (mannosidase alpha class 2B member 1)
- DDX17 (DEAD-box helicase 17)

Down-regulated or lower (104):
A2M, ABLIM1, ADGRG1, ALDH1A3, ALOX5AP, ANP32A, AQP1, AQP3, ARHGDIB, ARHGEF3, BPIFA1, C3, CA12, CAMK2N1, CD58, CD9, CDH3, CFI, CLEC2B, COL6A1, COL6A2, COPS7A, CRABP2, CTSB, CXCL14,
CXCL5, DENND1B, DHRS3, EMG1, EMP1, EPCAM, FASTKD5, GALNT12, GPR171, HCAR3, HMGA2, HOPX, ICAM3, IFI16, IGFBP3, IGFBP4, IGFBP5, IGFBP7, IL1B, IL1RN, JCHAIN, KCNJ15, KRT15, KRT17, KRT19,
KRT23, KRT5, LAPTM5, LMO2, LOX, MAPK13, MDK, MELK, MLLT11, MPZL2, NDUFA9, NES, NIBAN1, NMU, PDLIM1, PLIN2, PLPP2, POLE2, POSTN, PSMB8, PYCR1, RAB25, RAD23B, RGS5, S100A2,
S100A4, S100A6, S100A8, SCNN1A, SEL1L3, SEPTIN9, SERPINA1, SERPINF1, SLC2A10, SLC47A1, SMAD1, SMAGP, SORBS3, SORD, SORL1, SPARCL1, SPRR1B, TACSTD2, TF, TM4SF1, TNFSF10, TPSAB1, TPSB2, TRIB2, VAMP8,
VCAN, VGLL4, VTCN1, ZHX2
